Organism: Homo sapiens
Source: Enrichr library LINCS L1000 Chem Pert
Set type: genes differentially expressed after treatment with a drug or compound
Resource: https://clue.io/

Up-regulated or higher (59):
ACKR3, ADAMTS1, AKAP12, ALDH3A2, ARHGEF2, ASNS, ATF3, BASP1, BCAT1, CD55, CFD, CHST15, COL14A1, CSGALNACT1, CXCL2, CXCL8, DOCK4, DUSP6, EIF4EBP1, EVI2A, FCGR2B, FN1, GPX3, H2AC6, HBB,
IGKV4-1, ITGA3, KRT7, LGR5, LIF, MAMLD1, MAPT, MSLN, MTA1, MTHFD2, NMNAT2, OSMR, PCCB, PDE4B, PIGB, PNMA2, PTPRM, PYCR1, RGS2, RPL38, RPS11, S100A1, SHC1, SHTN1, SLC39A14,
SLC7A11, SLPI, SNHG32, SOCS2, SRGN, STC2, TGM2, TM4SF1, TNFAIP2

Down-regulated or lower (45):
- ASPM (assembly factor for spindle microtubules)
- ATP1B3 (ATPase Na+/K+ transporting subunit beta 3)
- BIRC5 (baculoviral IAP repeat containing 5)
- CA12 (carbonic anhydrase 12)
- CA9 (carbonic anhydrase 9)
- CCND2 (cyclin D2)
- CDC20 (cell division cycle 20)
- CDC42 (cell division cycle 42)
- CKS2 (CDC28 protein kinase regulatory subunit 2)
- CSRP2 (cysteine and glycine rich protein 2)
- CTSZ (cathepsin Z)
- EFHD1 (EF-hand domain family member D1)
- EZH2 (enhancer of zeste 2 polycomb repressive complex 2 subunit)
- FABP7 (fatty acid binding protein 7)
- GATM (glycine amidinotransferase)
- GINS2 (GINS complex subunit 2)
- GJA1 (gap junction protein alpha 1)
- GTSE1 (G2 and S-phase expressed 1)
- HILPDA (hypoxia inducible lipid droplet associated)
- HLA-B (major histocompatibility complex, class I, B)
- IFI27 (interferon alpha inducible protein 27)
- KANK1 (KN motif and ankyrin repeat domains 1)
- KRAS (KRas proto-oncogene, GTPase)
- LMNB1 (lamin B1)
- LTBP1 (latent transforming growth factor beta binding protein 1)
- LTF (lactotransferrin)
- NES (nestin)
- NETO2 (neuropilin and tolloid like 2)
- NREP (neuronal regeneration related protein)
- NUSAP1 (nucleolar and spindle associated protein 1)
- PROM1 (prominin 1)
- PTPRZ1 (protein tyrosine phosphatase receptor type Z1)
- RHOBTB1 (Rho related BTB domain containing 1)
- SCGB2A2 (secretoglobin family 2A member 2)
- SERPINA1 (serpin family A member 1)
- SLC1A3 (solute carrier family 1 member 3)
- STMN1 (stathmin 1)
- TENT4A (terminal nucleotidyltransferase 4A)
- TOP2A (DNA topoisomerase II alpha)
- TSPAN13 (tetraspanin 13)
- TTC39A (tetratricopeptide repeat domain 39A)
- TUBB4B (tubulin beta 4B class IVb)
- VOPP1 (VOPP1 WW domain binding protein)
- YKT6 (YKT6 vesicular SNARE protein)
- ZIC1 (Zic family zinc finger 1)

Set: LJP009 HCC515 24H-dabrafenib-0.37
